Gene list: CPC019 HT29 6H-BRD-K50234570-10.0
Species: Homo sapiens
Database: Enrichr library LINCS L1000 Chem Pert
Set type: genes differentially expressed after treatment with a drug or compound
Resource: https://clue.io/

Up-regulated or higher (64):
AKT3, ALDOB, AMT, AMZ2, AP1M2, APOE, APOO, ARHGEF3, ASRGL1, B3GALT1, BRCA2, C11ORF48, CENPI, CNMD, CNTN1, CR2, DICER1, ERC2, ERGIC3, FNBP1, GAPDH, GDI2, GPC1, HEBP1, HLF,
HLTF, HSP90B1, HSPH1, IGHM, KANSL1L, KLHL21, LOXL1, MELK, NOTCH1, NUSAP1, PHGDH, PLSCR2, PLXDC1, PLXNA1, PODXL, POLD4, PPP1R14B, PTK2B, REG1CP, RFPL2, RFX1, RNASEH2A, RPL31, SIKE1, SLC22A1,
SLC30A10, SLC3A2, SMC1A, SOD2, SOX11, SPINK2, SPPL2B, SRC, SRGN, SRPK3, SSTR3, UBQLN2, VWA7, ZNF586

Down-regulated or lower (49):
ATP1B1, NPR2, ANAPC5, CLDN18, NRIP3, DTNA, ZSCAN18, CHRNG, MPP3, APRT, ZSCAN2, CALM1, ARSD, ALDOA, CLEC1B, ALPL, COX7A2, COX7B, H2BC8, BICD2, PRR16, IL22RA1, DPY19L2P2, ACO2, FERMT2,
KRT31, BCAR3, ZWILCH, PLEKHH3, COPS8, KNOP1, ZSCAN5A, ALDH7A1, DEFB1, HAVCR1, NRG1, NPM1, CCR1, CCKBR, CAD, CTTN, PIGF, IL1R1, ARHGEF10, ADK, CD3E, CXCR5, COPS7B, FZR1
